# Glufosinate

Organism: Homo sapiens
Source: Harmonizome dataset DeepCoverMOA Drug Mechanisms of Action
Set type: drug perturbation
Association: gene-small molecule associations by differential expression of gene following small molecule perturbation
Measurement: protein expression by mass spectrometry

High expression (99):
- GLUL (glutamate-ammonia ligase)
- MYH7B (myosin heavy chain 7B)
- INO80D (INO80 complex subunit D)
- TEN1 (TEN1 subunit of CST complex)
- KMT2B (lysine methyltransferase 2B)
- GSKIP (GSK3B interacting protein)
- KIAA0930 (KIAA0930)
- PDE4A (phosphodiesterase 4A)
- SNRPA1 (small nuclear ribonucleoprotein polypeptide A')
- SEL1L3 (SEL1L family member 3)
- ZFYVE21 (zinc finger FYVE-type containing 21)
- TRIM9 (tripartite motif containing 9)
- CDC37L1 (cell division cycle 37 like 1, HSP90 cochaperone)
- ZBTB44 (zinc finger and BTB domain containing 44)
- TBC1D7 (TBC1 domain family member 7)
- PPP1R3D (protein phosphatase 1 regulatory subunit 3D)
- FAM13A (family with sequence similarity 13 member A)
- DPY19L2 (dpy-19 like 2)
- ZSCAN31 (zinc finger and SCAN domain containing 31)
- COMMD6 (COMM domain containing 6)
- UBE2E2 (ubiquitin conjugating enzyme E2 E2)
- ZFHX3 (zinc finger homeobox 3)
- ITGB2 (integrin subunit beta 2)
- CTNND2 (catenin delta 2)
- RGN (regucalcin)
- STK17B (serine/threonine kinase 17b)
- NPHP4 (nephrocystin 4)
- NCBP2AS2 (NCBP2 antisense 2 (head to head))
- SRRD (SRR1 domain containing)
- ADARB1 (adenosine deaminase RNA specific B1)
- KCTD17 (potassium channel tetramerization domain containing 17)
- ZMYND11 (zinc finger MYND-type containing 11)
- MRC2 (mannose receptor C-type 2)
- YIF1B (Yip1 interacting factor homolog B, membrane trafficking protein)
- NFIB (nuclear factor I B)
- IAH1 (isoamyl acetate hydrolyzing esterase 1 (putative))
- VWA3B (von Willebrand factor A domain containing 3B)
- SLC25A36 (solute carrier family 25 member 36)
- RETREG2 (reticulophagy regulator family member 2)
- MAGEE1 (MAGE family member E1)
- PPP2CA (protein phosphatase 2 catalytic subunit alpha)
- HOXB7 (homeobox B7)
- TMEM184B (transmembrane protein 184B)
- ACAD8 (acyl-CoA dehydrogenase family member 8)
- ZNF721 (zinc finger protein 721)
- NAV3 (neuron navigator 3)
- SGCE (sarcoglycan epsilon)
- MYORG (myogenesis regulating glycosidase)
- ENTPD5 (ectonucleoside triphosphate diphosphohydrolase 5)
- TOB2 (transducer of ERBB2, 2)
- COX6B1 (cytochrome c oxidase subunit 6B1)
- SHCBP1 (SHC binding and spindle associated 1)
- TIPIN (TIMELESS interacting protein)
- COBL (cordon-bleu WH2 repeat protein)
- ANAPC2 (anaphase promoting complex subunit 2)
- SHKBP1 (SH3KBP1 binding protein 1)
- ASB6 (ankyrin repeat and SOCS box containing 6)
- PDP2 (pyruvate dehydrogenase phosphatase catalytic subunit 2)
- NAA80 (N-alpha-acetyltransferase 80, NatH catalytic subunit)
- TRAIP (TRAF interacting protein)
- NPEPL1 (aminopeptidase like 1)
- ZKSCAN2 (zinc finger with KRAB and SCAN domains 2)
- ZBTB48 (zinc finger and BTB domain containing 48)
- RAP1B (RAP1B, member of RAS oncogene family)
- PWWP2A (PWWP domain containing 2A)
- HAUS1 (HAUS augmin like complex subunit 1)
- KCTD2 (potassium channel tetramerization domain containing 2)
- ZNF195 (zinc finger protein 195)
- ADAT1 (adenosine deaminase tRNA specific 1)
- MICB (MHC class I polypeptide-related sequence B)
- NOP58 (NOP58 ribonucleoprotein)
- NFIL3 (nuclear factor, interleukin 3 regulated)
- AUNIP (aurora kinase A and ninein interacting protein)
- WDR1 (WD repeat domain 1)
- SEPTIN5 (septin 5)
- NPM1 (nucleophosmin 1)
- PAICS (phosphoribosylaminoimidazole carboxylase and phosphoribosylaminoimidazolesuccinocarboxamide synthase)
- TWF1 (twinfilin actin binding protein 1)
- TMEM179B (transmembrane protein 179B)
- B4GALT2 (beta-1,4-galactosyltransferase 2)
- HECW1 (HECT, C2 and WW domain containing E3 ubiquitin protein ligase 1)
- CTTN (cortactin)
- FTL (ferritin light chain)
- ODF2L (outer dense fiber of sperm tails 2 like)
- FAM86B2 (family with sequence similarity 86 member B2)
- INO80B (INO80 complex subunit B)
- AP2A1 (adaptor related protein complex 2 subunit alpha 1)
- SLC26A2 (solute carrier family 26 member 2)
- DDT (D-dopachrome tautomerase)
- RWDD1 (RWD domain containing 1)
- MRM2 (mitochondrial rRNA methyltransferase 2)
- APBA3 (amyloid beta precursor protein binding family A member 3)
- NECTIN1 (nectin cell adhesion molecule 1)
- FAAH (fatty acid amide hydrolase)
- ISCA2 (iron-sulfur cluster assembly 2)
- ACTG1 (actin gamma 1)
- BCORL1 (BCL6 corepressor like 1)
- CDR2L (cerebellar degeneration related protein 2 like)
- FEM1C (fem-1 homolog C)

Low expression (100):
ZNF286B, WDR5B, SLC2A4RG, RBL2, IL18, VASN, IFIT1, LTN1, PRG4, FGFBP1, ERBB4, MED29, PFN2, FAM3A, ZSCAN26, HSPA1L, POGZ, ZBED6, LTBP3, SVBP, FRMD6, NFE2L3, MKS1, FKBP14, TNS2,
KDM8, KSR1, TRMO, RASGRP2, JARID2, KLHL15, MSRB2, API5, WIZ, SLC3A2, MED10, CNTNAP3, PITHD1, MTRF1, SNTA1, CCHCR1, UBE2B, DDX46, ARHGEF26, PALM3, S100A11, ZKSCAN4, NUDT18, H2AC21, STARD3NL,
SEMA4D, ATP13A2, DHRS2, PDLIM3, ZCCHC24, TTC7B, PHF1, PPP1R14B, RBMXL1, EIF4H, CTDNEP1, FBRS, UNKL, RCE1, UBE3B, CCN3, TRIM2, RPS6, MAPK7, SLC25A44, CA8, FLNB, ABRAXAS1, LTA4H, F2R,
BPTF, ENY2, SUMO2, DDHD1, SIK2, SZT2, TIMM8A, DNAH5, RACK1, LINS1, TBC1D4, METAP1, BRD7, DOLPP1, CDK11A, SMN1, TFAP2A, KIAA1191, PIP4P2, GRAMD4, SGSH, FAM117A, RPL37, CARS1, STMN1

Link: https://pubchem.ncbi.nlm.nih.gov/compound/4794
